Organism: Mus musculus (genes given as human orthologs)
Source: Harmonizome dataset RummaGEO Gene Perturbation Signatures
Set type: gene perturbation
Association: gene-gene perturbation associations by differential expression of genes across RNA-seq samples from NCBI GEO
Measurement: gene expression by RNA-seq

Increased expression (655):
AAMDC, ABCC3, ABCD2, ACOD1, ACRBP, ACY1, ADAM15, ADAMTS10, ADAMTSL4, ADARB1, ADO, ADRB2, AFDN, AFP, AIG1, AK3, AKAP7, ALDH1A2, ALG8, ALKBH1, ALOX12, AMACR, ANKRD13D, ANKRD33B, ANKZF1,
ANP32A, APLNR, APOA1, APOBEC2, APOE, AQP9, ARFIP1, ARHGAP12, ARHGAP15, ARHGAP23, ARHGAP25, ARHGEF11, ARID5A, ARL6IP1, ARRDC4, ASB13, ASCL2, ASS1, ATG9A, ATP13A2, ATP23, ATP8B2, ATXN7L1, B2M, B4GAT1,
BATF2, BCKDHB, BCL2L14, BICRA, BMERB1, BTBD3, BTG1, BTK, C12orf43, C19orf33, C1orf210, C2orf68, C6orf132, CA12, CACNA2D4, CALHM6, CAPG, CAPN5, CAPZA1, CARD6, CARMIL3, CASKIN2, CBX7, CC2D2B, CCDC142,
CCDC17, CCDC171, CCDC61, CCDC85C, CCDC9, CCDC9B, CCL24, CCL27, CCNDBP1, CD200R1, CD302, CD48, CD53, CDC42EP5, CDK17, CDK5R1, CDKN1B, CFAP251, CHIC2, CHST1, CHST14, CIMAP1B, CISH, CIZ1, CLEC1B,
CLEC4D, CLN8, CLVS1, CMTM3, CNKSR3, CNN3, CNPPD1, COL18A1, COL4A1, COL4A2, COL5A2, COL5A3, COMMD7, CORO7, COX18, CPQ, CRAMP1, CREG1, CRLF3, CRTAP, CRYZL1, CSF1R, CTDSP2, CTNNA1, CTSO,
CYRIA, DAB2IP, DBNDD2, DCLRE1C, DCST1, DENND1A, DENND1C, DENND2D, DEPP1, DGKZ, DGUOK, DLGAP4, DMAC1, DMPK, DNAH12, DOCK7, DOCK9, DOK1, DPY19L3, DSE, DTX3L, DUS3L, DUSP10, DUSP7, DYRK1B,
ECI1, ECM1, EEFSEC, EGFL7, EIF4E3, EIF4EBP1, ELFN2, EML3, ENC1, ENOPH1, ENTPD3, ENTREP3, EPB41L1, EPHA4, EPN2, EPSTI1, ERAP1, ERC1, EVA1B, EXOC3L2, EZH1, F13A1, F2RL1, FAM114A2, FAM219A,
FBXL13, FBXL14, FBXL17, FBXO4, FBXW4, FCGRT, FCHO1, FCHSD2, FER, FLYWCH1, FN1, FNBP1, FNDC8, FOXN3, FOXO1, FOXO4, FRAT2, FRS3, FUNDC2, FUOM, GAB2, GABARAPL1, GADD45G, GATA3, GCHFR,
GCLM, GDI1, GIMAP1, GIT2, GKAP1, GLRX2, GLUL, GMNN, GNG11, GPC3, GPR132, GPX7, GRAMD2B, GSAP, GTPBP6, GUCA1A, H1-4, H2AC25, H3C1, H6PD, HBEGF, HDAC10, HDAC11, HDC, HIP1,
HLA-DMA, HMGA2, HOXB3, HPS5, HPSE, HS3ST1, HSD17B8, HSD3B7, HUNK, IDNK, IDS, IFFO1, IFNAR1, IFRD1, IGF2BP1, IGSF23, IGSF8, IL10RB, IL12A, IL12RB1, IL18BP, IL21R, IL4R, IL6R, ING4,
INPP5E, IP6K2, IQSEC2, IRF1, IRF2, IST1, ITGA10, ITGA6, ITGA9, ITSN1, JAM3, JUP, KALRN, KBTBD11, KCNN1, KCTD11, KCTD17, KCTD2, KDM3A, KDR, KHK, KIAA0040, KIZ, KLRK1, KPNA2,
KRT80, LAPTM4A, LAYN, LCA5, LCP2, LETMD1, LGALS8, LHX2, LIPE, LMBRD1, LMO2, LPCAT2, LPXN, LRIF1, LRMDA, LRP10, LRP12, LRRC70, LRRC8B, LRRK1, LTBP3, LY9, LYL1, MACROD1, MAF1,
MAGEH1, MAMDC2, MANBA, MAP1S, MAP3K14, MAP3K15, MAP3K3, MAPK12, MAPK7, MARCHF7, MAZ, MBD6, MCCC2, MDP1, METTL23, MFNG, MFSD6, MIB2, MICU3, MIIP, MINDY1, MKNK1, MKRN1, MMD, MOSPD3,
MRPL48, MS4A12, MTFMT, MTHFR, MTURN, MUC13, MVP, MXD1, MYLIP, MYLK3, MYO6, MYOF, MYPOP, N4BP2L1, NAAA, NCOA7, NDRG3, NECTIN2, NEFH, NFIX, NLRC5, NLRP1, NMI, NOP53, NPC1L1,
NPHP4, NPRL3, NRP2, NRXN1, NT5E, NTNG2, NUAK2, NUDT13, OAS3, OLFM1, OLFML2A, OPTN, OSBPL6, OSM, OTOS, OTUD5, OXLD1, OXTR, P2RX7, PAK6, PARD3B, PARP10, PARP11, PARP12, PARP14,
PARP3, PARP6, PBX4, PCBP3, PCDH7, PCK2, PCOLCE, PCP4L1, PCSK4, PCTP, PDCD4, PDE3B, PDE4D, PDGFB, PERM1, PGAP4, PGCKA1, PHACTR1, PHC1, PHYHD1, PIGBOS1, PIGP, PIK3C2A, PIP4K2A, PKD1L3,
PKD2, PKIG, PLA2G15, PLA2G7, PLAAT3, PLAGL1, PLCL1, PLEKHH2, PLEKHO1, PLXDC2, PLXNA1, PLXNA2, PLXNC1, PMP22, PODXL, POFUT3, POLG2, POLM, PON3, POU2F2, POU6F1, PPARGC1B, PPM1E, PPP1R21, PRCP,
PRDM5, PRDX4, PRKAA2, PRKCE, PRKCQ, PROSER2, PRXL2C, PSMB10, PSMB9, PSME1, PSTPIP2, PTGS1, PTPRM, PTS, QPRT, QTMAN, RAB13, RAB23, RABEP2, RAD52, RALA, RALGPS2, RAP2B, RARA, RASA4,
RASAL3, RBCK1, RBFOX2, RDH14, RELB, RERE, RFTN1, RFXANK, RGL1, RGS8, RHBDL3, RHNO1, RNF135, RNF169, RNF182, RNF215, RNF31, RNPS1, RPAIN, RPL10A, RPL13, RPS2, RPS3, RPS3A, RSAD2,
RSU1, RUFY2, RUNX1, RUNX2, RUSC2, RXRA, RYR3, SAMHD1, SAP25, SBF2, SCARB2, SCARF1, SCLY, SCN1B, SCRIB, SCRN1, SDC1, SDHB, SELENOW, SELL, SELP, SEMA4B, SGCE, SGMS1, SGPP1,
SGSH, SH3BGRL2, SH3D19, SHISA2, SIGIRR, SIPA1L2, SIRT4, SIX5, SKI, SLAMF1, SLC12A6, SLC12A9, SLC16A9, SLC18A1, SLC22A4, SLC22A5, SLC24A3, SLC25A26, SLC25A27, SLC25A28, SLC26A11, SLC35D2, SLC35F2, SLC38A6, SLC38A9,
SLC39A4, SLC41A3, SLC50A1, SLCO2A1, SLFNL1, SMIM31, SMIM36, SNCAIP, SNRK, SNRPA, SNX33, SNX9, SOCS1, SP100, SPRY1, SRGAP2, ST3GAL2, STAT1, STAT2, STAT5B, STOM, STOML1, STX4, SUCLG2, SUSD6,
SYNE2, SYT13, TAFA4, TAOK2, TAP1, TAPBP, TAPBPL, TBC1D23, TBX19, TCEA2, TCTN2, TEPSIN, TGFB1, TGIF2, THAP3, THBS1, TIFAB, TIGD2, TIPE2, TJP1, TLDC2, TM9SF1, TMBIM1, TMCC2, TMCO4,
TMEM158, TMEM259, TMEM44, TMPRSS3, TMPRSS7, TNIP2, TOMM34, TP53BP2, TPCN2, TPM1, TPM3, TPRA1, TPST1, TPST2, TRAF3IP2, TRAF5, TRAFD1, TRAPPC9, TREX1, TRIM14, TRIM26, TRIM8, TRIT1, TRPT1, TSLIG3C,
TSLP, TSPAN17, TSPAN18, TSPAN3, TSPYL1, TSSK4, TTC3, TULP3, TUSC3, TXNIP, UBA7, UBL7, USF1, USP19, USP21, VAMP4, VAT1L, VPS54, VPS72, VPS9D1, VSIG10L, WASHC3, WASHC4, WDR91, WIPF3,
WNT16, WSB1, YES1, YJU2B, YPEL3, ZBTB18, ZDHHC1, ZFAND3, ZFAND5, ZFAND6, ZFP90, ZNF213, ZNF277, ZNF287, ZNF316, ZNF384, ZNF462, ZNF467, ZNF511, ZNF513, ZNF532, ZNF606, ZNF628, ZNF697, ZNF775,
ZNF777, ZNF821, ZNF839, ZNRF1, ZUP1

Decreased expression (823):
AMZ2, ZBED4, MED22, CYYR1, BFSP2, CD9, UHRF1, PGRMC1, LRATD2, NIN, MORF4L1, RASL11B, ACTN1, ACTR3B, TIMCC, DCLRE1B, TNIP3, MAOA, PRPF8, DESI1, HSPA2, MYO18B, INPP5J, NCAPD3, HDLBP,
PVRIG, CERCAM, FABP5, PKP4, PPP1CB, CLPTM1L, IRAK3, TMEM119, BTBD16, YARS1, TMED3, MYL4, PI4KA, NATD1, LMAN1, LRRC59, GAPT, FBXO16, RCOR2, CIROP, TDG, NAF1, SPTLC1, ANKRD12, NME6,
OOSP1, ACSL1, CEP126, SLC32A1, LRRC46, NT5DC2, ZCCHC17, SRPK2, KIF21A, SEMA4A, MED21, EMILIN2, CEP162, TRIM46, DHRS13, SESTD1, HDAC1, TPM2, SFXN1, ASNS, AZIN1, ARFGEF3, EPS8L3, MIPEP, PLK4,
GOLIM4, YWHAE, AK4, IL1R1, LIPT2-AS1, CD6, IARS2, NUP50, CSTF3, LRFN4, ANXA2, PDXK, ATOX1, LIN28A, CHIT1, TNNT1, TEAD2, BBOF1, LAX1, RAB11FIP1, IBTK, RAPGEFL1, HES5, DPH3, RNF128,
DEGS2, BLTP3B, PBDC1, KLF5, PREP, CCL28, F10, FZD8, CCND2, ANKRD27, NOP9, SPATA9, DBN1, MCM6, FMN2, DSC2, SEPTIN2, THSD4, PPIP5K2, TMEM215, HDDC2, FKBP11, GARIN3, PTK7, SMARCA4,
USP9X, PWP1, MCOLN2, KHDRBS3, TUBB2A, DNAJC13, CBL, SELENOM, P2RX3, E2F8, CSRP1, TRPA1, EPB41L4B, EDEM3, ERMP1, LRBA, SGSM2, NUP107, CLEC5A, JADE1, PPP1R36, CRAT, LCK, HMCES, TMEM273,
DMXL2, HMGN1, ARHGAP19, SPMIP4, GSS, M1AP, CSTF2, EXOC3L1, PPM1F, MCM2, SYNRG, SHMT1, DOCK8, ANGPTL2, HMGCS1, MCM5, UNC13B, NUP188, IGSF9B, SLC16A3, GALNT18, LPGAT1, SNX31, COX6A2, MTMR1,
KCNQ3, EDARADD, EVPL, TSPAN9, HRH1, AAK1, PLP2, FMNL3, KCNC3, AMZ1, SERPINB10, FBXO40, UGT8, TACC1, MOGS, ERLN, SUZ12, OSBPL3, PLEKHA1, GART, UTP20, POLR2A, TREM1, CINP, SUPT6H,
IL6, SEC23A, RRAS2, CACNA1D, ARAP3, RNASE6, CHSY1, ZAN, HUS1, AHI1, CGNL1, XPO5, HSBP1, STAU2, EIF3A, DAB2, HSPA9, ATF2, ACAD11, LRP8, PDGFRB, DDB1, SLC43A3, ABR, ABCA5,
TMEM181, DTNB, SKP2, OCIAD2, KIF1B, RCBTB1, DMC1, ZDHHC8, MAD2L1, POLR2B, QPCT, TSPAN4, FAR2, TMEM65, FCN1, AKNA, ZNF518B, NFATC2, FAH, LYPD6, GPR45, TNFSF8, PCCB, CYP26B1, EPHA2,
SERPINB13, IL17RE, ENTPD5, GFOD1, MFRP, CA3, CYB5D1, RWDD2A, CXADR, CADM3, OR10X1, STT3A, PLEKHA5, AAAS, CHPF, SLCO4C1, ANP32E, CST7, CPNE3, LMCD1, PCYT1A, MOB3A, OTUD6B, CARMIL1, PRUNE2,
TTYH2, CBR1, FBXO27, SIGMAR1, TRIP12, CHD1L, ARCN1, ATP1B3, CAMKK2, RCN3, ZBTB16, HS6ST2, ANKRD52, EZR, COL4A5, IQGAP2, SHROOM2, ABCD3, KCNC1, RAB27A, SLC18B1, PCSK9, PIANP, ADAM19, SLC7A5,
TMEM156, INTS15, SCEL, SQOR, PTPRK, UBR5, MCM3, SPINK2, APBB1IP, FRMD6, LDHC, FAM120A, OAT, TCEAL3, PRSS57, EEIG2, HCFC1, FZR1, SNRNP200, CYB561, GALR3, MPZL1, SLC66A2, CFAP57, PIK3R2,
LHFPL2, GJB3, MAP2K4, CHST13, ALDH7A1, ZNF827, NAPSA, PARP1, TSPAN31, FAM167A, ACAP1, HSD17B12, HIF1A, C18orf54, HIRA, SH2D5, TMEM216, CYB561A3, SQLE, SCIN, PCLAF, MAN1A1, PPHLN1, CPXM1, DSCAML1,
CMA1, PRKAG1, ABCC1, ABHD5, PIH1D2, MRPL41, MTFR2, RARRES1, GSN, MATN2, SLC25A16, MRGPRE, CBARP, SRGN, PSMC3IP, NAPEPLD, NARS1, WWP1, METTL24, SHTN1, SLC6A15, TMEM167A, MARVELD1, SANBR, DHX32,
NAP1L2, LDHA, WDR18, ZNF609, EVC2, CARD11, DKKL1, GALNT3, UBE2E3, ME2, PAQR8, MYCBP, SERPINF1, UACA, ALS2, SLC25A13, ST8SIA6, TMEM108, MCTP2, SUCLG1, SEMA3C, ZBTB8A, POM121C, HOXB2, MTHFD2,
ARFGEF1, CPNE2, CYB5R3, CIT, RPGRIP1, CD96, ITGAD, EIF4G1, SLC9A2, GBF1, DNASE2B, TNPO3, HTRA3, CLASP1, RTKN, CD72, DHX29, EFTUD2, PSMD7, EPHB4, TMEM258, OSBPL2, PTPN14, CTSD, CHDH,
MPP7, ARFGEF2, TEAD4, RASA2, EDNRA, FLNA, CLNK, KCNQ5, C1RL, ABCA2, PCID2, CA13, ETF1, JAG2, IL9R, AUTS2, SCFD2, RPS6KA3, SIX1, BACE1, HAVCR2, SLC22A15, TAGLN2, GPD2, GNB1,
TMEM121, LHPP, PSMD1, ZDHHC5, KCNK10, DCBLD1, RFC2, CC2D2A, RASAL2, ZMPSTE24, CENPV, IFT56, LRRC66, SEC24D, ZCCHC4, SEPTIN5, PILRA, FSTL4, GABPA, C14orf119, CCDC6, CHRNB1, RNASE12, KLHL3, SPINT2,
FILIP1, STT3B, HECTD2, MMGT1, CAMSAP3, MBD2, MOK, UCHL1, KCTD20, EIF2S3, SEPTIN11, LARP1, CTXN1, LGALS1, ANO4, NACC1, SORL1, NCCRP1, SYDE2, EML5, TUBA8, CSRP3, ACP5, AOAH, NKG7,
ADPGK, BAIAP3, ST6GALNAC5, PERP, DNAH2, MLEC, IGFBP7, FBXO45, CDC16, DOCK5, CEMIP2, CLDN12, NLRX1, POLE3, IPO13, MYO10, NSF, SLC27A6, ARPP19, STN1, GPR35, PALMD, EPRS1, RNF26, PGM3,
NAV1, DUSP18, MARCKSL1, CS, AGGF1, SLC8A1, CEP19, MBNL3, CEP170B, WDR7, ACP3, CACFD1, SLCO4A1, BPIFC, GARS1, SPAG6, HVCN1, ALOX5, MOB3B, IL18RAP, LRRC1, PAX8, AKT2, DDX23, PKIA,
C8orf88, TTPAL, LMO7, ADD3, PLA2G4A, ATOH8, PTPN3, XPOT, B3GALT5, ADAMTS12, SDR39U1, HEPH, NPR2, CDH23, SNED1, PKD1L1, SH3PXD2B, PITX2, HOXC4, WDR5, NTPCR, PEPD, ID2, RAB40B, PER2,
LTBP4, ATP1A1, MYADM, ASAP1, GJA1, SEC22C, SERPINE2, CX3CR1, PPP1R7, MEIOB, NCF1, ZDHHC3, MAGT1, PDIA5, ERFE, WWP2, PDE8A, FANCM, SLC71A2, TMA7, S100A4, SCML4, BEX2, GINS2, ATP2C1,
CLSPN, GALNT6, CD63, VLDLR, GJA5, PSME4, UMPS, HRH4, IL1R2, RERG, MYO1B, FLT1, LTN1, APOB, CYFIP2, MARS1, CLSTN3, POMGNT2, ADAMTSL3, TFDP1, FAAH, G3BP2, CTNND2, FFAR2, CHD4,
SMIM3, MCM7, MPPED2, CRACDL, LAMB1, TSPAN2, USP2, FAM91A1, SLC39A6, CLEC11A, RFLNB, IMPA1, RPAP1, PGD, KLHL30, TSLIG3B, IPO5, ZCCHC18, DGKK, AGPAT2, SC5D, KCTD14, SEC13, MEGF9, SLC36A2,
TAX1BP3, ATP6AP2, NCAM1, BOK, DIRAS2, SLC16A12, PODNL1, OSCP1, TRPV4, ARHGEF17, ANO1, USP47, DIPK1B, IL18R1, SLC7A1, PTPRA, PFKFB4, PMPCA, SLC6A4, KSR2, DCAF13, SAMD13, LGALSL, AEBP2, FASN,
TTLL9, PTPA, SLC6A13, LYPD6B, SLC25A1, RND1, GNL3L, GOSR2, MCM4, GDF3, DNA2, MECOM, IPCEF1, FCMR, IGF1R, GPR15, RAI2, FBXO17, EPHA7, CD244, TOX3, EIF4G2, ARMCX3, EVC, BAG4,
DDX56, CUL2, KRT8, TMEM97, ANGPTL8, KAZN, NOPCHAP1, AFAP1, KRAS, CDC34, NHERF2, PARP16, SPTSSA, OBSL1, SACK1F, KPNB1, CHD1, DCPH1, FCER1A, SLC27A3, PRSS16, NOTCH1, RASAL1, IL31RA, GPR84,
MINDY3, FAM181B, PLEKHA6, CRY1, AIFM1, VAMP5, NCAPG2, THRAP3, GZMB, BTNL9, COPS7A, ARHGEF40, SLC35A4, TGFBI, DGKH, ASB16, ADAM2, DNAJC6, SYNE1, NCS1, MORF4L2, SDC2, TRAPPC4, DHCR7, SLK,
METTL22, CTSH, RNF217, ENDOD1, HIP1R, GSTCD, NRARP, PI4K2B, YAF2, LMO1, TFPI, DHCR24, ETS1, AP2B1, ECT2, IL17RB, FCER1G, ANAPC1, KLHL23, RNFT1, TRPV2, C11orf24, CYP11A1, B3GNT5, SHANK2,
RAB39B, PRKAR2A, OXR1, VPS37B, MAGED1, TACC2, TCF7, NPEPPS, SRGAP3, ADGRL2, FUT7, TSPAN12, INPPL1, ADAM11, TNFSF13B, HSPG2, SLC46A1, LRRN3, COL16A1, MS4A2, MB21D2, TGDS, RBM15B, AVPI1, ATP1B1,
CPNE5, PEBP1, ABCB10, DSPP, CDON, NSD2, LIPG, NIBAN1, TBC1D4, PURB, MYH7B, GGA2, AQR, PC, RRBP1, HDHD2, NUP205, TTC39A, DLD, RPN1, ACACA, PCM1, PSMD2

Gene set: GSE112174_5_v_7_runx1_mouse
mp.runx1 wt u2af1 poly (ic) (250 âµg/moue .p every day three doses) mx1 cre/wt internal id lineage scai ckit+ cells bone marrow vs mp.runx1 ko u2af1 poly (ic) (250 âµg/moue .p every day three doses) runx1f/f mx1 cre/wt internal id lineage scai ckit+ cells bone marrow (RummaGEO, )
Study: GSE112174
Link: https://rummageo.com/term-search?q=GSE112174
